# K562 CARMOFUR 100NM 24H

Organism: Homo sapiens
Source: Enrichr library Sciplex Drug Perturbation Signatures 2025
Set type: genes differentially expressed after treatment with a drug or compound
Resource: https://jaspar.elixir.no/

Up-regulated or higher (497):
AAR2, AARS1, ABCC4, ABHD3, ACAD10, ACBD6, ACER3, ACOX1, ACTR3B, ADAMTS6, ADAMTSL4, ADARB1, ADGRB3, AFDN, AGO3, AK1, AKAP1, ALG8, ANK1, ANKRD17, ANKRD28, ANXA11, APLP2, APOOL, ARHGAP24,
ARHGAP35, ARHGAP5, ARID1A, ARID1B, ARID2, ARIH1, ARL5A, ARPP19, ASAP1, ASH1L, ASPH, ATAD2, ATF6, ATG7, ATOSA, ATP2A2, ATRX, ATXN7L1, BAIAP2, BAZ2B, BCAS3, BCAT1, BCAT2, BHLHE40, BLM,
BLMH, BMAL2, BPTF, BRAF, BRPF3, BRWD1, BSG, BTAF1, BUB1B, CALU, CAMKMT, CAPZA1, CCDC18, CCNF, CD58, CDC27, CDCA8, CDH12, CDK5RAP2, CDKAL1, CENPF, CEP350, CEP44, CERS6, CFDP1,
CHAF1A, CHCHD2, CHCHD3, CHD4, CHD8, CLASP2, CLIC1, CLIC4, CMIP, CMSS1, CMTR1, CNTNAP2, COLGALT1, COMT, COPA, COX4I1, COX8A, CPSF4, CREG1, CTR9, CTSC, CYB5B, DCAF7, DCAKD, DCBLD2,
DDX42, DEK, DESI2, DGKH, DIP2B, DMWD, DMXL2, DNAJC5, DNAJC9, DNM1L, DOCK9, DSG2, EEF1D, EEF2, EFCAB14, EFL1, EIF5B, ELOVL6, EMC10, EMP3, ENO1, EP300, EPRS1, ERBIN, ERC2,
ERO1A, ESRRB, ESYT2, ETFA, EZH2, EZR, FAF1, FAH, FAM184A, FAM222B, FAM78A, FANCC, FANCI, FASN, FAU, FBXL20, FCHO2, FER, FHIT, FLNA, FLYWCH1, FNDC3B, FTH1, FTL, FXYD5,
GAPDH, GATAD1, GATAD2B, GBA2, GBE1, GDI2, GLG1, GLO1, GNAI3, GNB4, GNPDA1, GOLGA4, GON4L, GPBP1L1, GSK3B, GTPBP4, HADHB, HAUS2, HBE1, HBS1L, HECTD1, HELZ, HERC1, HIBADH, HIC2,
HIVEP1, HM13, HMGCS1, HMGN1, HNRNPA3, HNRNPR, HSP90B1, HSPA9, HSPD1, IARS1, IGF2BP1, IGSF1, ILKAP, IMMP1L, INPP5B, IQGAP1, ITGA5, KANSL1, KCNK5, KDM4B, KDM5B, KIAA0232, KIF11, KIF13A, KIF18B,
KIF5B, KMT2C, KPNA6, KRT8, KTN1, LATS1, LDHA, LDLR, LMAN1, LMBR1, LMNA, LMTK2, LONP1, LOXL2, LRBA, LRIF1, LRIG1, LRPPRC, MAD1L1, MAP3K20, MAP4K3, MAPK8IP3, MAPKAP1, MCAM, MCEE,
MCM4, MED10, MED13, MEGF9, MEIOB, MFGE8, MFSD12, MGA, MIA3, MICAL3, MINDY2, MPHOSPH9, MTHFR, MTMR14, MYO18A, MYO1D, MYO9B, NBAS, NBEAL1, NCAPD3, NCAPG2, NCOA4, NDC1, NDUFV1, NEK1,
NFAT5, NFE2L1, NFU1, NIBAN2, NIPAL3, NKTR, NOL10, NOTCH1, NPEPPS, NSD3, NSUN6, NUCB1, NUP214, NUP98, NVL, ORAI2, PAN3, PAXIP1, PCBP2, PCM1, PDIA3, PDIA6, PDS5A, PDSS2, PFKP,
PFN1, PHF14, PI4KA, PI4KB, PICALM, PIP4K2A, PIP4K2B, PIP5K1C, PKM, PKN1, PLEC, PMEPA1, PNO1, PNPLA8, POFUT4, POLE, POLE2, POLK, POLR1A, POLR1B, POLR2E, POTEF, PPIB, PPIL2, PPM1D,
PPP1R9B, PPP2R2A, PPP2R2D, PPP2R5A, PPP6R3, PRKCA, PRKDC, PRP4K, PRPF38B, PRPF6, PSMD2, PTER, PTGES3, PTK2, PTPN4, PTPN7, PUM3, QKI, RAB10, RAB11FIP1, RAB1A, RAB22A, RABEP2, RABEPK, RABGAP1L,
RABL6, RAP1A, RARS1, RASA2, RBBP4, RBBP8, RBL1, RBM28, RBM39, RBPJ, RERE, RESF1, RIOK3, RNF24, RNPS1, ROCK2, RPL11, RPL14, RPL15, RPL3, RPL35, RPL37, RPL7, RPLP0, RPLP1,
RPLP2, RPS12, RPS13, RPS19, RPS23, RPS24, RPS29, RPS6, RPS6KC1, RPS8, RRM2, RRP36, RUFY2, SAMD8, SAMTOR, SBNO1, SCAF11, SCAMP1, SCAND3, SCARB1, SCD, SEC63, SELENOI, SEMA3A, SERPINE1,
SF3A3, SFTPA2, SHPRH, SIPA1L1, SKP1, SLC25A1, SLC2A3, SLC35B4, SLC35F5, SLC38A2, SLC39A11, SLC44A2, SLC71A2, SMAD3, SMURF1, SNAP29, SNX14, SNX29, SNX9, SON, SORBS1, SPAG9, SPATS2, SPRED2, SRP72,
SRPK1, SRSF11, SSBP2, SSH2, ST3GAL2, ST3GAL3, STAU1, STRBP, STX5, SUGP2, SUPT16H, SYNGAP1, SZT2, TAOK3, TAX1BP1, TBC1D31, TBC1D5, TBCD, TCEA1, TCF12, TCF25, TEX2, THOC2, TIMM50, TKT,
TLE5, TMC6, TMEM156, TMEM192, TMEM41A, TMEM87A, TMF1, TMOD1, TMPO, TNRC6A, TNRC6C, TOMM20, TP53BP1, TPM3, TPR, TPT1, TRAP1, TRIM24, TRIM25, TRIM33, TSEN2, TTC3, TTF1, TUSC3, TXNIP,
TXNRD1, TYW1B, UBA6, UBC, UBE2K, UBE4A, UBQLN1, UBR4, UBTF, UBXN7, UPF3A, USP12, USP4, USP9X, VAPB, VARS1, VASP, VEZT, VKORC1L1, VPS39, VPS41, VPS72, VPS8, VSIR, WASF2,
WDR33, WNK1, WWOX, XPO6, XPO7, XRCC6, XRRA1, XYLB, YEATS2, YME1L1, YWHAQ, ZC3HAV1, ZEB2, ZFR, ZKSCAN1, ZNF106, ZNF292, ZNF346, ZNF440, ZNF644, ZNRF2, ZRANB3

Down-regulated or lower (500):
ABCC5, ABHD2, ABL1, ABL2, ABO, ACAD9, ACIN1, ACTN4, ADD1, ADSS2, AGAP3, AGFG1, AHDC1, AIG1, AKAP8, ALDH18A1, ALDH1A2, ALMS1, AMBRA1, ANAPC5, ANGPT1, ANKFY1, ANKIB1, AP1G1, ARFGEF2,
ARHGAP11B, ARHGAP15, ARHGAP17, ARL15, ARPC5, ASF1B, ASPM, ASXL2, ATAD5, ATE1, ATF7IP, ATL2, ATP11C, ATP13A1, ATP2B4, ATP6V1E1, ATXN2, ATXN7, B4GALT5, BBX, BDP1, BICRAL, BLTP3A, BRCC3, CALN1,
CAMKK2, CAPN2, CARD11, CBFB, CCAR1, CCDC137, CCDC6, CCSER1, CD151, CDC123, CDC14A, CDC42BPA, CDCP1, CDIN1, CDK12, CDK19, CDK6, CDKL1, CDYL, CELF1, CENPK, CEP128, CEP170, CEP85, CEP85L,
CERS4, CFAP161, CHEK1, CLASP1, CLCN3, CLTC, CMBL, CNKSR3, CNOT10, COG5, COL6A5, COP1, CPAP, CR1L, CREB3L1, CREB3L2, CRPPA, CSMD1, CTBP2, CUL5, CUTA, DARS1, DCTN4, DDI2, DDX19A,
DDX24, DEAF1, DHRS7B, DHX36, DIAPH1, DIAPH3, DLG1, DLGAP3, DMD, DNAJB6, DNAJC1, DNAJC6, DNM2, DNMT3B, DPP8, DPY19L3, DRC8, DSCAM, DSTYK, DTNBP1, ECPAS, EEA1, EGLN1, EIF2B3, EIF3I,
EIF3J, EIF4G2, EIF4G3, EIF4H, ELOF1, EP400, EPAS1, EPB41, EPHB6, ERI3, ESR1, EXOC2, EXOC6, FAF2, FAM120B, FAM168A, FAM193A, FANCL, FBXL13, FBXL17, FBXO42, FBXW7, FDFT1, FGF13, FLNB,
FLT1, FNIP2, FOXP1, FZR1, G3BP1, GAB3, GABPB1, GABRG3, GALK2, GALNT10, GALNT5, GANAB, GATA2, GATD1, GGA3, GLUL, GMDS, GNAQ, GNB1, GNGT1, GOLGA2, GPATCH8, GPBP1, GRSF1, GSE1,
GSR, GYPE, HADHA, HBG2, HCFC1, HDAC7, HNRNPD, HOMER1, HP1BP3, HPCAL1, HS2ST1, HS3ST3A1, HSF1, HSP90AA1, ICA1, IGF2BP2, IGF2BP3, ILRUN, IMMP2L, INTS8, INVS, IPO9, ITFG1, ITGB1, ITSN2,
JARID2, JMJD1C, JUP, KAT6A, KAT6B, KCNAB2, KCTD20, KDM3B, KDM6A, KHDRBS1, KIAA1958, KIDINS220, KIFAP3, KLF1, KLHDC10, KMT2A, KMT2E, KPNA1, KYAT1, LARS1, LARS2, LCORL, LDLRAD3, LEMD3, LETMD1,
LIN54, LPIN1, LRRC8B, LSM5, LYN, LYRM4, MAML2, MAN1A1, MAP4, MARCHF3, MARCHF6, MARK3, MARK4, MAVS, MBNL1, MBOAT2, MBOAT7, MED13L, MED23, MEIS1, MEIS2, MINDY3, MKLN1, MLXIP, MMS22L,
MOB1A, MOB1B, MRPS25, MSI2, MTA3, MTCL1, MTF2, MTMR12, MUSK, NAV1, NCALD, NCAM2, NCKAP1, NCOA3, NDFIP2, NDUFAB1, NDUFB9, NDUFS1, NEBL, NEO1, NETO2, NFIA, NIBAN1, NOP58, NPM1,
NPRL3, NPTN, NR3C1, NRDC, NSRP1, NUP133, NUP62CL, NUS1, NUSAP1, OCIAD1, OFD1, OIP5, OSBPL3, PAFAH1B1, PALS1, PARN, PARPBP, PCDH9, PCNX4, PDE8A, PDXK, PHACTR4, PIF1, PIGL, PIGU,
PIK3CB, PIP5K1B, PKN2, PLCB1, PLCD1, PLCL1, PLD3, PLEKHA2, PPFIA1, PPIP5K2, PPM1E, PRAME, PRELID2, PRKACB, PRKCSH, PRKD3, PRMT9, PRPF40A, PSMB5, PTBP2, PTGES2, PTMA, PUM1, PUM2, PUS7,
PXDN, R3HDM1, RAB27B, RAB28, RAB31, RAB3GAP2, RANBP10, RASSF3, RBM3, RBM41, RCSD1, REV1, REV3L, RFX2, RFX3, RFX7, RHAG, RIC1, RIOK1, RMND5B, RNGTT, ROBO2, ROCK1, RPAP2, RPL30,
RPN1, RPRD2, RPS2, RPS6KA3, RSPRY1, RSRC1, SBF2, SCAI, SCAPER, SCFD2, SCLT1, SCN9A, SEC11A, SEC24A, SEC24D, SENP5, SEPTIN11, SEPTIN6, SERF2, SETD5, SFPQ, SGMS1, SH2B3, SIK3, SIMC1,
SIPA1L3, SLC16A1, SLC20A2, SLC22A23, SLC23A1, SLC24A3, SLC25A12, SLC25A13, SLC25A21, SLC2A13, SLC33A1, SLC38A1, SLC6A6, SLCO2B1, SMARCA4, SMIM44, SMYD3, SNAPC3, SND1, SNRPD2, SNTB2, SNX24, SOS1, SOX5, SPIRE1,
SREBF2, SRP54, SRPK2, SRSF4, SSBP3, ST6GAL1, ST8SIA6, STAG2, STAT5B, STIL, STIP1, STK24, STK4, STT3A, SUCLG2, SUMF2, SUPT3H, SYAP1, SYNCRIP, TAF12, TAPBP, TASOR, TBC1D8, TEC, TENM1,
TENT2, TFAM, TFCP2, TFDP2, TFF1, TFR2, TFRC, TIMP1, TLN1, TM7SF3, TMED3, TMEM123, TMEM135, TMEM44, TNIK, TNKS, TNRC18, TOP2B, TRAM1, TRAPPC8, TRIM44, TRIP12, TRMU, TSC22D2, TTC7A,
TTLL3, TUBB, TUBB6, TUT7, UBE2D2, UBE2L3, UBE2Z, UBP1, USP15, USP24, USP25, USP3, USP32, USP34, UTRN, UVRAG, VCL, VOPP1, VPS13B, VWA8, WDPCP, WDR26, WDR43, WDR45, WWP1,
XPR1, XRCC5, YTHDC2, ZBTB35, ZBTB44, ZC3H12C, ZC3H7A, ZC3HC1, ZCCHC2, ZCCHC8, ZDHHC17, ZFAND3, ZFPM2, ZFYVE16, ZMYND8, ZNF124, ZNF215, ZNF276, ZNF407, ZNF445, ZNF587, ZNF652, ZNF804B, ZSCAN5A, ZZZ3
